Organism: Homo sapiens
Source: Harmonizome dataset LINCS L1000 CMAP Signatures of Differentially Expressed Genes for Small Molecules
Set type: small molecule perturbation
Association: gene-small molecule associations by differential expression of gene following small molecule perturbation
Measurement: gene expression by L1000 assay

Increased expression (134):
1060P11.3, ADM, ALDOA, ALDOC, ARC, ASNS, ATF3, ATF4, BAG3, BNIP3, BTG1, BTG2, BTG3, CALCA, CARS1, CCNL1, CD55, CDKN1A, CEMIP, CEMIP2, CLEC5A, COL11A1, COMP, CTH, DDIT3,
DDIT4, DHCR7, DNAJB1, DNAJB4, DUSP1, DUSP2, DUSP5, ENO1, EZR, FOLR1, FOXO3, FTH1, GLUL, GPC4, HERPUD1, HMGCS1, HSP90AA1, HSP90AB1, HSPA13, HSPA1A, HSPA4L, HSPA5, HSPA6, HSPA8, HSPD1,
HSPE1, HSPH1, HTATIP2, IDI1, IER5, INHBA, INSIG1, ISG20, ITPR3, JMJD6, JUN, JUND, JUP, KDM3A, KDM5A, KLF6, KLHL21, KLHL24, KLK10, LAPTM4B, LDLR, LRRC15, MAFG, MCL1, ME1,
MEG3, MMP9, MT1F, MT1G, MTHFD2, MXI1, NEAT1, NFATC1, NKX2-1, NOP53, NPC1, NR4A1, ODC1, OGA, OGT, OSER1, P4HA1, P4HA2, PCK2, PELI1, PER1, PFKFB3, PKD1P1, PPP1R15A, PTPRO,
RELB, RGS1, RPL10, RSRC2, SAT1, SCD, SEL1L3, SERPINH1, SETD5, SFTPB, SLC25A36, SLC2A3, SLC2A5, SLC39A14, SLC5A3, SLC7A11, SLC7A5, STC2, SYBU, TAF1D, TENT5A, TICAM1, TNFAIP3, TSC22D3, TSPYL2,
TUBB2B, TXN, TXNRD1, UBXN7, VEGFA, WSB1, YARS1, ZFP36, ZNF331

Decreased expression (120):
ABHD10, ACP3, ADAM10, ADH5, AP5M1, APPBP2, ARHGAP29, ARL6IP5, ASAH1, ASRGL1, ATMIN, B3GNT1, BTBD3, CA12, CALM1, CAMK2N1, CAPZA2, CBR3, CCNA2, CCNB2, CD36, CD47, CDC20, COG2, CP,
CPD, DAAM1, DAG1, DLD, DNAAF2, EFR3A, ENPP4, ERBB2, F3, F5, FANCF, FBXO3, FBXO9, FOLH1, FXYD2, FXYD3, GABRP, GATA2, GHR, GLRX, GPER1, HOXA10, HPF1, IDH1, IGF1,
IGFBP1, IGFBP3, IMP3, ITPR1, KLK2, KLK3, KRT7, LDB2, LTF, LYPLA1, LYZ, MAN1C1, MAOA, MCM3, MGP, MKKS, MMP7, MRPL15, MRPL39, MYC, NBN, NOTCH2, NPY, NPY1R, NR2F2,
NRIP1, OPN3, PDE9A, PDZK1IP1, PEX11A, PHB1, PIK3C2B, PLA2G2A, PLAAT4, PLAT, PLK2, PLN, PON2, PPA2, PPM1H, PPP3CA, PRKAR2B, PRKCD, PSCA, RAB2A, RARRES1, RASGRP1, REXO2, RHOBTB3, RHOT1,
RRS1, S100A8, S100A9, SACM1L, SERPINA3, SLC3A1, ST6GAL1, STEAP1, SUCLG2, TCN1, TMX1, TNFSF10, TPM1, TRAK2, TRIB1, TSPAN12, UNC50, UQCR10, UROD, ZMPSTE24

Gene list: BRD-A39093044_2-[(chloroacetyl)(3-methoxyphenyl)amino]-N-(2-phenylethyl)-2-thien-2-ylacetamide_VCAP_6.0_h_10.0_um
